Organism: Homo sapiens
Source: Enrichr library LINCS L1000 Chem Pert Consensus Sigs
Set type: genes differentially expressed after treatment with a drug or compound
Resource: https://maayanlab.cloud/sigcom-lincs/#/Download

Up-regulated or higher (250):
NLGN4X, CLC, RIPOR2, TMT1A, GPER1, LEPROT, SCNN1A, FABP4, RHBDF1, NPY, AZGP1, KLK11, EIF4G1, CCDC86, FASTKD1, DNAJB6, PCCA, SMC6, STON1, HNRNPA1, XPO6, SLC46A3, GABRE, EIF1AY, SEMA3G,
IL6, EIF5B, NOSIP, SLC75A1, XPO7, ADH1B, POLR3K, CXCL14, TSPAN13, FGF7, MMP3, OLFML3, SYT17, PIK3CD, SLC20A1, RAP2A, DIPK1A, PGS1, BST2, AHNAK, KLK10, LGALS3BP, GLDC, TRIM14, APBB2,
LRCH4, SCGB2A2, NDUFAF4, DLGAP5, CD19, MTA1, TENT5A, TWSG1, AP1G2, SST, NARS2, HOXB6, CTSZ, TCN1, SGCE, CCL17, NELL1, PEG10, L1CAM, NRXN3, NAT1, LAMA4, AMMECR1, STEAP1, NEFH,
CRABP2, TPBG, DDX39A, DTX4, MAMLD1, FOXF1, PTGER3, TCL1A, MRPL16, FMOD, SFRP1, GTF2I, CDC20, OLFML2A, HOXC6, SS18L2, HSPG2, TOB1, KANK2, MSLN, KIF20A, RPL36AL, DPP4, FADS3, ESR1,
PFDN2, TMEM255A, C7, PAX5, CLIC5, ATP1A1, JMJD6, ADGRL4, CYP3A5, SLC7A8, STK26, PIK3C2B, SLC35F2, NRN1, DOCK9, PNN, IL11RA, OGN, OMD, MPPED2, ZC3HAV1, PWP1, C3, GAPDH, DCK,
TENM4, SLC26A2, RPL10, CCR7, METTL3, EIF3M, PCMTD2, SERPINB4, GAS1, CGA, IMPDH1, ITIH5, OSBPL10, SMARCC2, GREM1, CHCHD7, SORBS1, CANT1, DNMT3B, ADIPOQ, BCL11A, CCL19, PTPRZ1, GRIA2, SSBP2,
CDH19, LAMB1, NOL11, FLRT3, ZNF281, HAPLN1, FKBP11, GNL3, NR4A2, PRKAR2B, SPON1, ZNF107, ABCC4, VTCN1, POLG2, SCUBE2, POLR3G, SEC61G, COL15A1, LPAR2, NXN, DUSP12, RBM34, MYOF, SSR1,
PTK2, RGCC, NPTX2, EDIL3, ITGB1BP1, PLS3, RUFY3, CHD7, CD40, AUTS2, TIMM9, CASP7, PLIN1, TRIM22, NME3, DIP2C, SC5D, RARRES2, MT1X, CD320, ASPN, JADE2, MRPL58, PRSS16, COMP,
FAM3C, ASCL1, TGFBR2, L1TD1, COL8A1, MMP16, SRPX, RECK, CALCA, VPREB3, NUP85, TIMP4, PAM, ACSL1, SESN1, MYBL1, PLSCR4, BEX1, XYLT1, VAMP1, CITED1, PPT2, PPOX, GNPTAB, ARMCX2,
PDZD2, ABAT, DHCR24, GAL, BRD4, CEBPA, MFAP5, HOXB5, STIP1, DCBLD2, FBXL12, ADRA2A, CHRDL1, STEAP1B, SOX11, TRPC1, MRPS2, SLBP, PCGF2, LRIG1, ISL1, TBC1D16, MRPL15, EXOC7, CLEC2D

Down-regulated or lower (247):
MFAP3L, HCK, CAPN2, KLF2, BTBD3, CD9, MYO5C, TGFBI, DUSP5, FPR1, SRGN, CSF2RB, CD84, FGB, TPPP3, ANXA5, EIF5A, FXYD2, VASP, MYBPC1, MAOB, ITGB2, FCER1G, SAT1, CYP1B1,
LTF, PRF1, CXCL2, TNFAIP3, TNFRSF1B, BIK, TOR1A, MAF, CXCL3, LCP2, APOC1, KRT17, CES1, CTSS, HSPA2, CAMK2N1, KLRK1, SCAND1, NKG7, SLC47A1, MLF1, CYP27A1, PLCB1, CXCL5, MS4A6A,
IFI6, QPCT, POLR2I, ATP6V0D1, ANXA2, SLC22A4, KRT81, GPRC5A, PRR7, PADI2, GLB1L, CPA3, LYZ, TCEAL1, FEZ2, ID4, STK38L, PHYH, CHMP6, PRKCH, ADH5, CDKN1A, ATF3, HLA-DQA1, MLC1,
CYBA, UGT2B28, CLEC7A, OXA1L, RAPGEF2, AGT, CORO1A, EPHB2, FGFR3, CD14, HERPUD1, DRC9, CD8A, COCH, NCF2, FXYD3, CD3E, S100A8, NTRK2, PIR, ADO, COG7, SATB1, DPP8, ZNF264,
CD37, PDLIM5, SLC37A4, RELN, LSP1, CDH3, CPVL, SYNE1, SIK1, MB, CD163, STAT4, MARCO, EFHC2, GLUL, TFPI, CAPN3, VDAC1, CST7, PRKCQ, KRT13, PSAP, TACSTD2, KRT5, GNLY,
ADM, RHOB, BAMBI, IL32, FRMD4B, UBE2M, MGAM, CSTA, TMEM45A, SLA, SOD2, ALDH1A1, DEFB1, GATA6, LPAR1, SERPINA1, ASS1, ARL4C, RRAGD, RIN3, MUC5B, PTPRK, AKR1C1, GATM, DNAAF1,
FAR2, COL6A3, PFKL, CASP10, GALC, RNASE1, NUSAP1, ARRB2, TCIM, PCOLCE2, C1QA, TBX3, ALOX5, CRABP1, IL2RG, KYNU, AKR1C2, AK1, HOPX, MYO1F, PDE4D, DMXL2, ADAT1, VEGFA, DDAH1,
DYNC1I1, CYBB, TMEM158, NPIPB3, ACTA2, RCAN2, TUFT1, C1QB, NPL, SLC7A11, PBLD, CCR1, BIN1, SPA17, TNFAIP2, SLC27A2, CALML5, SLC39A8, GATA3, RELB, KCNJ16, DKK1, MPP1, ABLIM1, PECR,
MMP7, AIF1, CLU, VCAM1, IRF6, EMX2, COL6A2, ARHGAP26, QKI, HES1, PLBD1, DLK1, ARPP19, DAPK1, PAPSS2, SPAG1, DAZAP2, ADA2, LST1, APOL1, AMACR, BBOF1, AKR7A2, IDH2, GJA1,
NEBL, FABP7, SRC, TNFSF10, MAFB, SLC17A3, MYO1B, GPX2, QDPR, ITGAV, CST3, CHST15, TSPAN7, SERPINB2, C5AR1, DOK2, TRIB2, TLE4, PPP2R3C, CD4, JUNB, KLRB1

Set: Chlormezanone
